Organism: Homo sapiens
Source: Harmonizome dataset LINCS L1000 CMAP CRISPR Knockout Consensus Signatures
Set type: gene perturbation
Association: gene-gene associations by differential expression of gene A following perturbation of gene B
Measurement: gene expression by L1000 assay

Increased expression (250):
RRAGA, COG7, SSBP2, LTA4H, FIS1, NFATC3, SLC2A1, IKBKE, ACAT2, CEMIP, MYH10, ITGAE, JPT2, OXA1L, ARHGEF12, SRC, IARS2, CD1A, KCNN4, ATP2B4, COL9A2, ALDH5A1, GPI, KIFAP3, NUCKS1,
IL2RG, TUBB2A, WDR7, SFTPA2, NPR3, IMPDH2, SEPTIN9, VLDLR, MCOLN1, GANAB, RNF144A, TRIB2, KIF1B, CENPF, FOCAD, CA9, CD1E, ENO2, SV2A, KIF20A, DHCR7, SMARCA2, PBX1, SPAG16, CD3E,
RAPSN, PAK1, CCNB1IP1, MAGED1, PHACTR4, SELL, SCGB1A1, DEPP1, GLO1, FCMR, HLA-DQA1, BANK1, CCR5, BCL11A, SMYD2, TUBGCP4, AMPD3, GOT2, LBH, PRMT1, NTS, UNC13B, CSE1L, DSP, MTHFD1,
PRPF19, SRPRA, ENO1, PFKP, LCP2, SNX11, NCKIPSD, BCL11B, TADA2A, PACSIN3, ITGA4, GPATCH8, UNC119B, FCER1A, SNAPC3, ACTB, ATP6V0E2, DLST, MEIS1, ZNF274, CAPRIN1, FAM30A, KDM5D, CHI3L2, NOTCH3,
RPS6KC1, SLCO1B3, APEX1, NDRG3, SIDT2, CD1B, ZSCAN18, STEAP3, CHST1, FMO2, FMO4, CLNS1A, ATP1A1, ARPC5, CD2, TAGLN2, WNT5A, SOX11, PRKCA, TIMM9, RAD23B, HOXB2, JAG1, ACP6, PCYOX1,
BTBD3, LEF1, USP21, TARBP1, CRLF1, ACO1, RPS4Y1, LYRM4, COL4A5, KLF9, CYB5A, GCHFR, TFRC, RAB25, PGD, F5, EIF2AK2, BPIFA1, DHFR, TPX2, ADM, GABRP, LRRC15, THYN1, ANXA6,
EIF1AY, IDO1, CETN2, CYBRD1, RPN2, PER3, CSF1, CLTA, ROBO1, NDRG2, NCAPD3, COXFA4L2, GALNT2, ADAT1, TPGS2, LCK, PDIA3, ATXN7L3B, DEK, VWA8, EXPH5, ADPRM, HAUS4, SERBP1, CMAHP,
GNAS, GNAQ, DET1, LY9, SORD, FGR, PTK2, H2AX, HOXB6, GCLC, SPA17, DAAM1, PCYOX1L, GSTA4, TTC3, AKR7A2, TRAF1, NEK2, EXTL2, LTBP1, POGK, HNRNPA0, CCNA2, PCNA, KIF15,
ESRP1, DEGS1, SRSF1, DHTKD1, SNHG32, BIRC5, DPYD, FGFR1, NREP, AGPAT1, IRF6, ALG8, NRN1, SLC27A5, SH3YL1, PSMB5, FBL, DRC9, HMBS, MFSD6, EPRS1, CYP1A2, ALDH3A2, DENND4C, FMO3,
UGP2, NQO1, DPH5, SORL1, BPI, TAF15, ACP5, CAPNS1, LRIG1, NOL6, RRS1, AARS1, SSBP3, SORT1, CEBPA, AUTS2, TMC5, TMED9, SUPT16H, PDHX, ZNF652, COPA, RBMX, IDH3B, MAP1B

Decreased expression (249):
ADIRF, CXCL14, AKAP8, CRYAB, CFD, SPINK1, HSPB8, APOD, FABP4, MT1M, IFI27, SST, LSM5, MT1E, PLAAT3, RTN2, TAC1, H2AC6, JCHAIN, IFI6, TFPI2, H1-2, MT1X, MT1F, FADS3,
HSPA1A, LGALS4, LCN2, TNNT1, DHRS2, AREG, OLFM4, SCUBE2, NPTX2, KCNJ15, PDZK1, DES, FKBP11, LGALS3, CA2, FHL1, SNCA, MT1G, GNG11, TFF1, ATP6V1D, GOLGA8A, SLC38A1, CCND2, SGK1,
PLA2G2A, PPARG, ISG15, TFPI, NRCAM, EEF1A2, MICB, RGCC, IFIT1, ABCB1, DUSP5, MIR22HG, COL14A1, TSPAN12, HS2ST1, ANPEP, CXCL6, PPP1R16B, PPP1R3C, IRF7, GPR137B, PFKFB3, MT1H, THBS4, MT1HL1,
REG1A, H2BC5, ARHGAP29, RAMP1, SPARCL1, RND3, EZR, MET, RBM47, TPD52, MX1, XIC, HTATIP2, PELI1, TSPAN13, CLEC2B, MMP3, CHST15, SERPINB2, ADAMTS1, THBD, SRGN, CKM, S100P, RAP1GAP2,
ATP1B3, F2RL1, NT5E, CXCL8, MYBPC1, ADCY9, EVI2A, FGF13, TFF3, PENK, EGR1, MYL2, PTPRE, KCNJ16, MATN2, NNMT, CPE, PROCR, BTG2, LXN, DMBT1, ISG20, CD320, ECM1, WTAP,
CDKN1A, TGFBR2, PDCD4, POLG2, ASS1, AZGP1, SLC16A6, HIC2, SYT1, NOTCH2NLA, KLHL41, SORBS1, VWF, KRT20, RAB11FIP1, TTC39A, NAMPT, SNAP25, PLAU, CNN1, NINJ1, ABHD3, GPNMB, MMD, LYN,
ZFAND6, CCNG2, PLAAT4, VAMP8, SLC26A3, JPT1, DUSP11, EGR3, MGLL, GAREM1, S100A10, G0S2, PDGFD, TUBA4A, CHRDL1, HSD17B2, DEFA5, FLNC, SAMSN1, ACTA1, FNDC3B, BTG3, SERPINB1, MXRA7, KRT19,
JMJD1C, UCP2, SULT1C2, MMP1, FUT8, E2F2, H2BC12, TMED5, ENO3, RBPMS, MALL, ID3, REG1B, GLA, HERC5, CCN3, PLSCR1, DUSP1, IGF2BP3, EDN3, ALOX5, TMEM70, UGT2A3, CCL2, MYOT,
FHL2, SHC1, CDV3, CD93, TTN, F13A1, CARD10, ATP1A2, WWC1, DKFZP586I1420, HSPB1, GADD45A, PMAIP1, GJA1, COL6A2, CREM, CYBA, UPP1, NPTX1, DNAJB4, APOLD1, TMEM176B, RGS5, GPX3, RIDA,
CLIC4, TNNC1, PTS, TMEM41B, GDF15, PCSK5, AMDHD2, LCP1, TNNI1, NEAT1, HBP1, GOLM1, UBE2B, PDK4, BTG1, ABCA8, MYL1, C1QB, WSB1, EOLA1, AHR, HGF, TNNI2, COL15A1

Gene set: INSC
inscuteable homolog (Drosophila). In Drosophila, neuroblasts divide asymmetrically into another neuroblast at the apical side and a smaller ganglion mother cell on the basal side. Cell polarization is precisely regulated by 2 apically localized multiprotein signaling complexes that are tethered by Inscuteable, which regulates their apical localization (Izaki et al., 2006 [PubMed 16458856]).[supplied by OMIM, Mar 2008] (NCBI Entrez Gene Database, 387755)
Link: https://ncbi.nlm.nih.gov/gene/387755
